Organism: Homo sapiens
Source: Enrichr library L1000 Kinase and GPCR Perturbations
Set type: genes differentially expressed after knockdown, knockout, mutation or overexpression of the named gene
Resource: https://clue.io/

Up-regulated or higher (300):
HOXA5, EIF3M, ZNF224, AMDHD2, AURKC, HIF3A, CPS1-IT1, DOP1A, PRPH2, OR1A2, FRMD4A, FGF22, IFNA2, GRM1, NPHS1, PDE11A, TRHR, DBP, GLP1R, PECR, MYH7B, CYP2U1, SYF2, PLSCR2, ID2,
RPS6KA6, TNFRSF4, MTHFD2, MON2, LHPP, TSPY1, SUPT20H, EIF2B4, ZFPL1, DDR1-DT, GNL3LP1, SLC35E2A, LOC730227, EVI5, MLL4, ZNF132, SIRT3, PDE12, H4C8, OTUD7B, TRAPPC3, TEX41, PNPLA4, AMOT, KLF17P1,
RPL9, PRAMEF11, RNF31, WNT7A, SETDB1, ATXN3L, SZT2, NR2C2, LOC100507424, CCR3, HEMK1, PTCD2, YY2, HRH2, RPS13, PNRC1, LUZP4, XYLB, CCL16, LOC51145, PHC1, ZNF235, ZNF500, PI4K2A, LGALS4,
SKP1, DSTYK, METTL25B, CPLX2, PHAF1, FAM86C1P, RAP1GAP, IL10RB, ADAM20, CCNF, GIPR, CCDC57, MADCAM1, RPL32, LARGE1, TOX4, OPRL1, PHF20L1, TUSC2, LOC157627, HUWE1, RECQL5, TF, RPL7, PLA2G15,
HEXA, SLC13A2, TMLHE, CLEC1B, OR7A10, PCNX2, ERC2-IT1, TACR2, IL22, SLC19A4P, OSBPL7, ASIC3, ADGRB2, PABPC1, GPR52, KIAA1661, KIR2DS2, CPN2, NUDT7, ABHD6, ZNF586, ELOA2, GPATCH3, RPA4, TMEM183A,
MRM2, CCT8, NPVF, HS3ST3B1, TNKS, CHRNE, H2AC4, OR1A1, METTL2B, ATP8B3, DCAKD, ABCC5, TNP1, ZNF3, IFNA6, RXYLT1, RPS29, H2AC8, RPE65, N4BP2L1, CFAP74, MKRN3, RPL4, MCPH1, GCNT4,
ARIH2, OR7A5, TWNK, LOC100294145, MKRN7P, ADAM22, TBX19, SMPD1, SIRT4, ZZZ3, CBLB, ABCB11, MPIG6B, ZNF778, GTF2A1, HLA-C, SEMA4G, NPR2, BAIAP2, CCDC30, TACR1, ACOX1, CHD7, DHX34, C14orf93,
AVPR1A, CDKL5, SLC27A3, ADAM3A, ASCL3, EMSY, PRKG2, CST8, ADRA1A, BFAR, SLC25A13, IP6K1, ABCD2, FAM182B, RXRB, PSG9, BPY2, SPATA31F2P, LATS1, ZNF814, UBFD1, MIA2, ADAM5, LOC257152, KCNA6,
DYM, PLA2R1, RAD54L2, CHN2, MBTD1, FBP2, H2BC14, TAS2R4, WRN, HSD17B14, CYP3A43, STAMBPL1, ZNF197, LOC57399, PDE3A, EEF1G, LOC100287590, N4BP2L2-IT2, UCP3, ZNF839, SPATA6L, IHH, NOP14-AS1, COL19A1, SIGLEC6,
MC1R, SND1-IT1, TTPA, CATSPERG, PSG1, NECTIN1, GSTT4, IVD, RPS24, MTNAP1, GABRA6, FAM186A, CTNNA3, KRT37, CYP2C19, SLC4A5, ACSBG2, MADD, PNPLA3, MYLK3, SLC1A4, USP19, LGALS13, DLX4, GREB1L,
GOLGA2P5, LY6G5C, URB1, FOXA2, GLP2R, ALDOAP2, FBXO41, RASSF2, CRY2, EYA3, TMSB10, AAK1, OR1F2P, RARS2, WAPL, KLK15, RFX1, LOC100134713, MORC1, LOC100093698, LINC00588, OR7C1, PREB, SCAND2P, SSH1,
CPLANE1, GPR6, MRPS12, PFKFB2, VPS53, UCN, VAV3, PBOV1, ATXN8OS, RPAP1, RPS2, ID2B, TPT1, ULBP1, CANT1, ZC2HC1C, NCOR2, MBL1P, CELSR3, RASGRF1, H2AC14, ZNF493, AKAP9, BAIAP3, F2RL2

Down-regulated or lower (300):
ABI3BP, ABL2, ACHE, ACOT9, ADARB2, ADRB1, AKAP11, ARFGEF2, ARHGAP11A, ATF5, AUNIP, AURKA, BIRC5, BLMH, BNIP1, BTC, BTN2A1, BUB1, C22orf31, C22orf46P, C5AR2, CABP2, CASP3, CATR1, CCDC40,
CCKAR, CD28, CD3E, CD40LG, CDC25C, CDC45, CDC5L, CDC6, CDK1, CDX4, CEBPB, CELA2B, CENPM, CEP43, CFAP410, CHRNA6, CHRNB3, CLCC1, CLCN3, CNGB1, COL4A3, COQ2, COQ3, CPLANE2, CPNE7,
CRACDL, CRYBB2P1, CRYGB, CTAGE1, CYP26B1, DCLRE1B, DCTD, DDX43, DELEC1, DIO3, DKFZP434A062, DLGAP2, DNAJC13, DNMT3L, DRD1, DRICH1, DSCC1, DSCR4, DTYMK, E2F1, EBF2, EEF1A1, EFNA5, EIF1AY, ELF1,
ELK4, ELP1, ENDOU, ENOPH1, EPB41L1, ERBB3, ERCC6L, EXOC7, EXOSC2, EXT2, F2RL3, FAM66D, FAM89B, FANCA, FBXO40, FBXW10B, FCAR, FER1L4, FHL5, FKBP15, FKRP, FLJ11710, FOXC2, FXN, FZR1,
GABRG3, GAN, GAPDH, GATA2, GCC2, GCFC2, GINS3, GMEB2, GOSR1, GPAA1, GPR107, GPR31, GPR45, GRIN2B, GRIN2C, GTPBP1, GUCY1A2, H3-4, HCG4B, HEBP1, HECA, HEMK2, HEXA-AS1, HIC1, HOXD13,
HOXD9, HUS1, ICAM2, IFNW1, IFT56, IL10, INVS, IQCB1, IQSEC2, ITPK1, JAK2, JAK3, JUNB, KANSL3, KATNA1, KAZN, KCNC2, KIF15, KIF2C, KIF4A, KIF5C, KPNA6, KRT3, KRT32, KRT84,
KXD1, LAMTOR2, LDAF1, LGI2, LILRA5, LMTK1, LMX1B, LOC100130354, LOC220077, LRIT1, LY6G6E, LYZL6, MALT1, MAP1LC3C, MAPKAPK3, MAU2, MCM3, MCM7, MED17, MOB1A, MOGAT2, MOS, MPZL1, MRPL19, MSH6,
MSL3, NACA, NAGA, NCAPH2, NCF1C, NCKAP1, NDUFAF5, NDUFB2, NEU2, NEUROG3, NFKB2, NPAS2, NPFF, NPY5R, NUP214, NUP54, OR52A1, OR7E24, PALB2, PARP1, PARP4, PARVB, PAX9, PBX2, PCDHB1,
PCDHB11, PCDHGA11, PCDHGB6, PDE6A, PFDN1, PHF2, PITX3, PKDREJ, PKN2, PLEKHH3, PLSCR1, POLR2C, POM121L9P, PPFIA2, PRDM16, PRELP, PSKH1, PSMC3IP, PSMD9, PTCH2, PTPRJ, PVT1, PYCR1, PYGL, RAB27A,
RAD51, RANBP3, RBM12B, REST, RGR, RGS12, RGS3, RPL23A, RPS14, RPS15A, RPS23, RRM2, RRP8, RUNX2, SCN11A, SCN7A, SCNN1G, SEMA4F, SHH, SHOX, SLC11A2, SLC25A42, SLC2A4, SLC34A1, SLC49A3,
SLCO1A2, SMURF1, SNCB, SOCS3, SOX1, SPIN1, SPR, SRF, SSTR3, ST8SIA2, STUB1, STX10, SYNCRIP, TAAR5, TBC1D2B, TBL1Y, TBR1, TBX1, TEAD4, TEDC2, TEX13A, THOC5, TIMELESS, TMEM147, TMEM51,
TOE1, TOLLIP, TOR3A, TP53AIP1, TPGS2, TRAIP, TRPC2, TRPM3, TRPM8, TRPV5, TTC21B, TUB, TXLNA, UBA6, UBE2A, UIMC1, UNC13A, VSX1, WDR76, ZFAND3, ZKSCAN3, ZMYND11, ZNF343, ZNF771, ZWINT

Set: HNF4A knockdown 96h HT29
